Set: LJP005 PC3 24H-TG-101348-10
Species: Homo sapiens
Database: Enrichr library LINCS L1000 Chem Pert
Set type: genes differentially expressed after treatment with a drug or compound
Resource: https://clue.io/

Up-regulated or higher (95):
- AGR2 (anterior gradient 2, protein disulphide isomerase family member)
- ALDOC (aldolase, fructose-bisphosphate C)
- ARHGEF12 (Rho guanine nucleotide exchange factor 12)
- ASMTL (acetylserotonin O-methyltransferase like)
- ATP2B1 (ATPase plasma membrane Ca2+ transporting 1)
- BAMBI (BMP and activin membrane bound inhibitor)
- BBLN (bublin coiled coil protein)
- BHLHE40 (basic helix-loop-helix family member e40)
- CA2 (carbonic anhydrase 2)
- CARS1 (cysteinyl-tRNA synthetase 1)
- CBLB (Cbl proto-oncogene B)
- CCDC85B (coiled-coil domain containing 85B)
- CCDC92 (coiled-coil domain containing 92)
- CD55 (CD55 molecule (Cromer blood group))
- CDKN1A (cyclin dependent kinase inhibitor 1A)
- CDKN1C (cyclin dependent kinase inhibitor 1C)
- CEMIP (cell migration inducing hyaluronidase 1)
- CITED2 (Cbp/p300 interacting transactivator with ED-rich tail 2)
- CREG1 (cellular repressor of E1A stimulated genes 1)
- CTH (cystathionine gamma-lyase)
- DLK1 (delta like non-canonical Notch ligand 1)
- DNAJC12 (DnaJ heat shock protein family (Hsp40) member C12)
- ENPP1 (ectonucleotide pyrophosphatase/phosphodiesterase 1)
- EYA1 (EYA transcriptional coactivator and phosphatase 1)
- FOLR1 (folate receptor alpha)
- FOXO4 (forkhead box O4)
- GAS1 (growth arrest specific 1)
- GDI1 (GDP dissociation inhibitor 1)
- GEM (GTP binding protein overexpressed in skeletal muscle)
- GJA1 (gap junction protein alpha 1)
- GSTM3 (glutathione S-transferase mu 3)
- H1-2 (H1.2 linker histone, cluster member)
- H2AC25 (H2A clustered histone 25)
- H2AC6 (H2A clustered histone 6)
- H2BC12 (H2B clustered histone 12)
- H2BC12L (H2B clustered histone 12 like)
- H2BC21 (H2B clustered histone 21)
- H2BC5 (H2B clustered histone 5)
- H2BC6 (H2B clustered histone 6)
- H2BC7 (H2B clustered histone 7)
- H2BC8 (H2B clustered histone 8)
- H2BC9 (H2B clustered histone 9)
- H3C10 (H3 clustered histone 10)
- H4C8 (H4 clustered histone 8)
- HES1 (hes family bHLH transcription factor 1)
- IDI1 (isopentenyl-diphosphate delta isomerase 1)
- INSIG1 (insulin induced gene 1)
- LDLR (low density lipoprotein receptor)
- LDOC1 (LDOC1 regulator of NFKB signaling)
- LIMCH1 (LIM and calponin homology domains 1)
- LPIN1 (lipin 1)
- MAF (MAF bZIP transcription factor)
- MAP1LC3B (microtubule associated protein 1 light chain 3 beta)
- MEF2C (myocyte enhancer factor 2C)
- MMP1 (matrix metallopeptidase 1)
- MYO6 (myosin VI)
- NEU1 (neuraminidase 1)
- NPC1 (NPC intracellular cholesterol transporter 1)
- NR4A2 (nuclear receptor subfamily 4 group A member 2)
- NR4A3 (nuclear receptor subfamily 4 group A member 3)
- PAPSS2 (3'-phosphoadenosine 5'-phosphosulfate synthase 2)
- PEG3 (paternally expressed 3)
- PHGDH (phosphoglycerate dehydrogenase)
- PITPNC1 (phosphatidylinositol transfer protein cytoplasmic 1)
- PRKAR2B (protein kinase cAMP-dependent type II regulatory subunit beta)
- RSRP1 (arginine and serine rich protein 1)
- RYBP (RING1 and YY1 binding protein)
- SAT1 (spermidine/spermine N1-acetyltransferase 1)
- SELENBP1 (selenium binding protein 1)
- SELENOP (selenoprotein P)
- SIK1 (salt inducible kinase 1)
- SLC12A2 (solute carrier family 12 member 2)
- SOX9 (SRY-box transcription factor 9)
- SPTSSA (serine palmitoyltransferase small subunit A)
- SQLE (squalene epoxidase)
- SQSTM1 (sequestosome 1)
- SSR4 (signal sequence receptor subunit 4)
- ST6GAL1 (ST6 beta-galactoside alpha-2,6-sialyltransferase 1)
- STXBP1 (syntaxin binding protein 1)
- TAF10 (TATA-box binding protein associated factor 10)
- TANK (TRAF family member associated NFKB activator)
- TERF2IP (TERF2 interacting protein)
- TFAP2A (transcription factor AP-2 alpha)
- TFF1 (trefoil factor 1)
- TIPARP (TCDD inducible poly(ADP-ribose) polymerase)
- TMSB15A (thymosin beta 15A)
- TOB1 (transducer of ERBB2, 1)
- TOX3 (TOX high mobility group box family member 3)
- TPD52L1 (TPD52 like 1)
- TPP1 (tripeptidyl peptidase 1)
- TPST2 (tyrosylprotein sulfotransferase 2)
- USP9X (ubiquitin specific peptidase 9 X-linked)
- VCL (vinculin)
- WIPI1 (WD repeat domain, phosphoinositide interacting 1)
- ZFP36 (ZFP36 zinc finger CCCH-type)

Down-regulated or lower (175):
GINS1 CHEK1 GINS2 YKT6 CD24 PLBD1 SHCBP1 FANCI CDC25A CCNA2 RACGAP1 ZWINT NCAPG EZH2 ESPL1 DDB2 ELOVL6 MCM10 CXCL8 EFEMP1 IGLL1 CENPN RFC2 NTRK2 TACC3
MCM7 TSPAN4 PTHLH ORC6 RRM1 CDC6 ECT2 NUSAP1 EXO1 CDT1 CENPU CCP110 INAVA TYMS S100A2 IL1B SMAGP AURKB MCM3 LOC388796 DONSON VRK1 SNX10 DBF4 TPX2
FGFR3 SORBS3 TAGLN IGFBP6 CKS1B GGH TSEN2 FABP5 SPATS2L TYRP1 IFIT1 BRIX1 SMC2 DNAJC9 OIP5 FEN1 TFDP1 MYBL2 MLLT11 BRCA1 PBK MCM2 CDK1 POSTN DLGAP5
LGALS3BP SPINK1 TTK MAD2L1 DTL IFI16 USP1 MYBL1 COL4A2 RFC3 PRC1 MCM4 RRM2 CDC45 SKP2 IGFBP3 ZNF107 CSE1L CXCL14 MCM5 NCAPH TMPO TRIM14 IGF2BP3 MELK
LOX DUT KIF11 PLTP AURKA SLC43A3 TRIP13 CHAF1A BLM PLK4 BUB1 RAD51AP1 RAD51 NMI FANCG MKI67 RFC4 FOXM1 TBL1XR1 RBM34 FBXO5 SPC25 TNFAIP6 OAS1 KIF20A
MSH2 KIF14 HMMR STMN1 CDCA3 ANP32A GINS3 PCLAF LIPA NEIL3 PLK1 S100A4 ASF1B HMGB2 PTGER4 VCAN SUV39H1 PAICS NDC80 NEK2 YEATS4 MCM6 RFWD3 LMNB1 TMEM97
CENPF CDKN3 CD44 KIF23 ZNF43 TOP2A CACYBP JADE2 HOPX ASPM HJURP HELLS ATAD2 CA12 NSD2 ANP32E DSCC1 ALDH1A3 UBE2C CEP55 NR2F6 KIF15 FIRRM CBR3 GTSE1
